K562 RUXOLITINIB 1ΜM 24H
Homo sapiens, Enrichr library Sciplex Drug Perturbation Signatures 2025

Set type: genes differentially expressed after treatment with a drug or compound
Resource: https://jaspar.elixir.no/

Up-regulated or higher (500):
ABCC4, ABL2, ACD, ACSS2, ADAMTS6, ADAR, ADARB1, ADGRV1, ADH5, AGAP1, AGK, AK1, AK4, AKAP10, ANKFY1, AP1S2, AP3M1, ARG2, ARHGAP12, ARHGAP24, ARHGEF2, ARID4B, ARK2N, ARTN, ASH2L,
ATP11A, ATP5F1B, ATXN2, BABAM2, BAG4, BAZ1B, BCAP29, BCAS3, BCR, BLTP2, BMP2K, BNIP3L, BTAF1, BTBD9, C1QBP, CAB39, CALU, CAP1, CASS4, CBFB, CCDC91, CCT2, CCT5, CCT8, CD151,
CDC27, CDCA8, CDK6, CENPE, CENPK, CENPP, CEP85, CHML, CHORDC1, CHST11, CHST12, CIZ1, CKAP5, CLASRP, CLIC1, CLNS1A, CLPX, CMBL, CMC4, CNBP, CNOT2, CNST, COG5, COL26A1, COMT,
COP1, COPS6, CPE, CPPED1, CRTC3, CSNK1G1, CTNNAL1, CUX1, CYBRD1, DCAF6, DCAKD, DDX50, DEGS1, DENND1A, DEPDC5, DGCR8, DHDDS, DHX30, DIAPH1, DIP2A, DIP2B, DLAT, DLGAP4, DNAJC21, DNM2,
DOCK8, DROSHA, EARS2, EEF2, EHBP1, EIF2AK3, EIF2B1, EIF2S2, EIF3B, ENO1, ENOSF1, EPB41, ESPL1, ESYT1, EXT2, EZH2, FAM133B, FAM149B1, FAM216A, FBL, FBXL18, FKBP11, FKBP14, FNBP1L, FNBP4,
FNIP2, FRYL, FXR1, GABPB1, GABRG3, GALNT11, GALNT2, GALNT5, GAPDH, GATA1, GATAD2B, GEMIN5, GIT2, GLO1, GLRX3, GLYR1, GOLGA1, GOLGA4, GPATCH2L, GPATCH8, GPBP1, GPC5, GPC6, GPR137, GRB2,
GTF2H3, H1-10, H2AZ1, H4C8, HADHA, HAUS2, HBG1, HBG2, HCFC1, HDAC8, HELZ, HERC4, HIBADH, HMBOX1, HMGA1, HMGCL, HMMR, HMOX2, HNRNPA0, HNRNPK, HNRNPU, HPCAL1, HSP90AB1, IARS1, IBTK,
IGF2BP3, ILF3, ILKAP, INO80, INSIG1, INTS12, INTS6, IPO7, IQGAP2, IRF2BPL, ITFG1, ITPRIP, JMJD1C, KAT6B, KDM1A, KDM2B, KDM5B, KIAA1958, KIF3B, KIF5B, KRT8, LARP1, LARS1, LDHA, LDHD,
LDLR, LIMS1, LIN9, LMNA, LOC112694756, LRCH3, LRRC41, MACF1, MACO1, MACROD1, MAD1L1, MAP4, MAST2, MBTD1, MDN1, MEA1, MECR, MED13L, MED15, MEF2C, MELK, METTL15, METTL8, MKLN1, MLLT10,
MON2, MRPL1, MRPL20, MRPS25, MRPS33, MSMO1, MTG2, MTHFR, MTIF3, MUSK, MYB, MYO18B, MYO19, N4BP2L2, NACA, NACC1, NAP1L1, NBAS, NCOA1, NCOR1, NDUFS1, NDUFS4, NDUFV1, NDUFV3, NFATC2IP,
NFE2L1, NFYC, NIBAN1, NIPAL3, NIPSNAP2, NMNAT1, NPC1, NPM1, NR2C2, NR6A1, NRXN3, NUBPL, NUP133, NUP160, NUP62, NVL, OCIAD1, ODF2, P2RX1, PABPC1, PAFAH2, PARK7, PARP12, PCCA, PCDH9,
PCDHB16, PCMT1, PCNA, PDE4A, PDE7A, PDIA5, PDXK, PEX14, PGK1, PHIP, PHTF1, PHYKPL, PIP5K1A, PITHD1, PKN1, PKNOX1, PKP4, PLEC, PLEKHM2, POLK, POLR3A, POTEF, PPFIA1, PPIA, PPIB,
PPM1B, PPM1F, PPP1CC, PPP2R5C, PPP6R3, PRKD2, PRPF40B, PRPF8, PRR11, PSKH1, PSMC2, PSME3IP1, PTBP1, PTGES2, PTH2R, PTPN11, PUM2, PWWP2A, RAB11FIP3, RAB2A, RAB3GAP2, RAD51B, RAD9A, RALA, RAP1B,
RAPGEF2, RBBP6, RFC4, RHEB, RILPL1, RIPOR3, RLF, RNF115, RNF149, RNF168, RNF4, ROCK2, RPAP3, RPL12, RPL13A, RPL15, RPL18A, RPL23A, RPL30, RPL32, RPLP1, RPLP2, RPN2, RPS14, RPS21,
RPS27, RPS29, RPS6, RPS9, RRP15, RSL1D1, SACK1D, SCAI, SCAMP3, SCD, SCMH1, SDCCAG8, SDF4, SEC24C, SEC31A, SEPHS2, SEPTIN6, SERPINB1, SF3A3, SF3B3, SH2B3, SH3BGRL3, SHISA5, SLC11A2, SLC15A4,
SLC23A1, SLC25A1, SLC25A15, SLC25A36, SLC25A37, SLC30A9, SLC40A1, SLC45A4, SLC6A6, SLC6A8, SLF1, SMC4, SMG6, SMIM12, SMU1, SND1, SNRPD3, SNRPG, SNX9, SOCS4, SON, SORBS1, SOX6, SPC25, SPCS3,
SPINDOC, SQLE, SREK1IP1, SRPK1, SRPK2, SSBP2, SSH2, SSR1, SSR3, ST3GAL2, ST3GAL3, ST6GAL1, STAT3, STAT5B, STAU1, STIP1, STON2, STT3B, STX18, SURF4, SYNJ2, TAC4, TASOR2, TBC1D5, TBCA,
TCAIM, TESK2, TET1, TFB2M, TFR2, TGFB1, THADA, TIMM17A, TMCO1, TMEM120B, TMEM267, TNKS, TNRC6C, TOP2B, TOX4, TPD52L2, TPI1, TPST2, TPX2, TRA2A, TRIM24, TRIM33, TRIM44, TRUB2, TTC28,
TTC3, TTF2, TTL, TXLNG, UBE2G1, UBE2G2, UBE3C, UBE3D, UBE4A, UBE4B, UBN2, UBR2, UBR4, UCK2, UNC13D, USP24, USP32, USP34, UTRN, VDAC2, VPS13C, VPS13D, VPS26A, VPS72, VTI1A,
VWDE, WDFY3, WRN, WTAP, WWOX, XPO1, XRN1, YAF2, YME1L1, YY1, ZCCHC7, ZEB2, ZER1, ZFC3H1, ZKSCAN5, ZMYM4, ZNF143, ZNF385A, ZNF586, ZNF589, ZNF638, ZNF791, ZNHIT1, ZNRF1, ZNRF3

Down-regulated or lower (500):
RPTOR, TBC1D22B, SLC38A9, P4HB, ATG5, CDC42BPA, UBAP2, MDC1, PHACTR2, PRKCA, PPA1, MAP2K5, ERMAP, SETD2, SAR1A, TMBIM6, H2AC6, IFT88, PPIP5K2, FNDC3B, PTPN2, SGMS1, GNB1, POC5, ZNF609,
UBE2N, MPP2, ZNF124, FAM13B, RBBP4, KPNA6, HIP1, AGO3, PDCD10, FKBP5, XPO7, NCAM2, TRAPPC9, STIL, HADHB, ADAM17, COPA, MTHFD1L, BRIP1, DNAJC1, CCDC12, MACROH2A1, NMU, TOP1, FASTKD4,
ANKRD17, AGPAT3, USP3, SPG11, DDX17, RTN4, YTHDF3, MYH10, WNK1, CLIC4, WASL, DYRK1A, CHD1, KRT18, CTPS2, SEPTIN11, UBE2D2, LONP1, ANAPC16, COX19, CDK13, OPA3, DSCAM, AAK1, LCOR,
ADAMTS14, CCDC57, ZRANB2, TSPAN14, BRCA1, PALS2, TAF1, KPNA4, AFF1, EEF1D, APOE, KLHL8, DNAJC2, PPP1R9B, PTCD3, SSR2, SLC38A2, TESC, SEC11A, IFNGR2, PPARGC1B, VEGFB, COMMD10, DNAH8, VEPH1,
MAP1B, PTK2, ZMPSTE24, HSPA4L, CHAF1B, ETFA, PUS7L, HNRNPD, PDZD8, TAOK3, FAM13A, TNFAIP8, ASCC3, TMC6, RBM12B, SMYD3, MYLIP, ELL, AKAP9, CDK17, IL27RA, ZC3H13, UCHL5, PLIN4, KPNB1,
PRRC2C, ATF7IP2, FARS2, ZFYVE9, RAD23B, SLC25A21, CTSB, NEK1, STRBP, CSE1L, HSPH1, RPLP0, PDE8A, KIF2A, KDM1B, FGF13, PRKAR2B, TAPBP, DYNC1H1, FBXL20, NUP210, CBFA2T3, PTBP3, KCNK5, TCF7L2,
KMT2C, SLC30A7, HSPA9, HLCS, PRKCB, P4HA1, SRP72, TMEM209, ATP1B3, RBM33, PKN2, MPHOSPH8, STK4, SLC31A1, FOXP1, WWC2, SMC3, MAP3K11, NSMCE2, PPP2R5E, TMEM117, B2M, DGLUCY, RAP1GDS1, TGFBR3,
CD81, PPM1G, NFAT5, SFPQ, EPS15, DCAF10, FAM168A, PHF21A, PRKCSH, TAOK1, STX12, UTP20, YIPF5, MORF4L2, MAP3K20, CTSD, ARL15, STXBP5, ZBTB20, SRSF4, SLC38A1, EIF2S3, CSDE1, PPM1H, EIF3H,
RHOBTB3, HP1BP3, CR1L, ZNF367, SQSTM1, PRELID2, MARCHF6, ZFAND3, MAP2K1, KRR1, CEP85L, CLASP1, ARID2, CERT1, EXO1, DLG1, ZC3HAV1, AHNAK, RANBP9, RUFY2, RAB3GAP1, KIDINS220, USP15, NIPBL, SLC5A3,
ARHGAP17, CREBBP, SERPINB6, GAN, SIPA1L3, AHCY, NCAPG2, ATG10, RPRD1B, FBXW7, TYW1, RABGAP1L, TBC1D23, GBE1, HOMER1, CNOT6, CLIP1, NAPEPLD, DFFA, HEPH, SEC63, NUP107, SRRM1, TOR1AIP2, R3HDM1,
CYTH1, CRPPA, TPT1, XRCC2, MYADM, RBFOX2, MBD5, ECPAS, KHDRBS1, CDC73, ERO1A, KIAA0232, KNL1, PSPC1, PI4KA, WASF2, BDP1, ZNF292, BROX, PIAS1, MARK2, SORT1, CDC14A, RERE, CNTNAP2,
RALGAPA1, MIER1, PPP2R2A, PHACTR4, ACACA, ROCK1, FRS2, ANKRD12, GINS4, BSG, ZMYM5, PARN, YIPF6, MAGI3, PARG, TCP1, EXOC6, PA2G4, RDX, BAZ2B, GON4L, PCM1, KMT2A, RAB6A, TNIK,
TMEM64, SLC39A9, SLTM, TENM1, SLC7A11, NLK, MTR, EXOC4, AFG3L2, UBN1, RELN, AP3B1, CCSER2, POLH, SLC25A42, UPF2, RAB31, CNOT10, PACSIN2, GOLM2, ENOX2, RPS6KA3, ASPM, ANO10, GPHN,
SLC2A3, NR3C1, KDM5C, VPS35L, CALN1, LRRC8B, MBNL1, MBOAT7, GFPT1, RBM15, DDI2, ZC3HC1, NUP205, ABHD3, MAML2, CMIP, RSF1, BPTF, MSI2, INPP4A, LNPEP, BRWD1, ABCB7, PHKB, SFXN5,
TBL1XR1, EPB41L2, ACBD6, TIMP1, CELF2, LUC7L, GYS1, ASPH, ATAD5, PDLIM1, TAB2, OSBPL9, DBT, USP53, SPRED2, NUP93, SCAP, AIG1, SLC35B4, FAM178B, DHRS3, BCL2L1, PRR14L, RSPRY1, NFIA,
TGOLN2, COA1, GCLM, CRADD, NALF1, RPL22, SIK2, CLASP2, SKI, HSP90B1, BLM, BRK1, CDT1, SUGP2, EVI5, POLA2, DLGAP3, REPS1, GLS2, EPRS1, PIK3CB, TAF4B, SUPT5H, CCND3, OSBPL8,
DCBLD2, NR2F2, SIK3, E2F3, NRF1, AMFR, LYRM7, CTBP2, MTFR1, RALY, RPL27A, DNMT3B, ARHGAP18, LIN28B, EIF2B3, KDM3A, CSNK1A1, HNRNPC, PIK3CA, TXNIP, NAA40, FAM135A, MGME1, AGPS, NF1,
PSMF1, RTN3, STK40, G3BP1, CNOT4, USP14, SLC19A1, MAP2K4, TFPI, VPS13B, RPS2, ELP4, ARHGAP21, UBE2Z, SIPA1L1, CYRIB, VAPA, SENP6, EGLN1, CREM, LSM14A, ZDHHC14, RPL23, PDXDC1, MAZ,
HSDL2, IGSF1, UBAC2, PKM, ADAM10, CMTM4, TET3, SOS2, RHBDD1, IPO11, TSEN2, KLHDC10, DESI2, RAD21, YWHAG, STMP1, MPZL1, SPTBN1, ANK1, NSMAF, SPATS2L, ESRRA, TNRC6B, USP54, NASP,
ABCC1, MICAL2, NOL10, FASTKD1, TIAM2, OLA1, USP6NL, PRRC2B, VMP1, GNPAT, MTDH, FAM20B, PRPF38B, ABL1, CFLAR, FOXK1, RNF38, ASAP1, PNKD, YWHAB, KIF21A, RESF1, RCSD1, ANK3, MVD
